Organism: Rattus norvegicus
Source: Enrichr library DrugMatrix
Set type: genes differentially expressed in rat or human cells and tissues after a compound
Resource: https://ntp.niehs.nih.gov/drugmatrix/

Up-regulated or higher (286):
A2m, Aadac, Abhd14b, Acadm, Acly, Acox1, Acss2, Adh1c, Adtrp, Ahcy, Aif1, Akr1d1, Alas1, Aldh3a2, Amfr, Ang, Ankrd46, Anpep, Apcs, Apoa1, Apoa2, Araf, Arhgap21, Atp1b1, Atp5mc1,
Atp5mc2, Atp5mc3, Atp5pb, Babam2, Baz1b, Bcap31, Bfar, Bkgd, Bri3, Btf3, C17h6orf62-ps1, C18h18orf32, C5l1, C9, Ca3, Ca5a, Ccl6, Ccs, Cd302, Cdc50a, Cdv3l1, Cebpa, Cfap20, Chmp5, Cideb,
Clk4, Cmpk1, Coa5, Col18a1, Commd6, Comt, Cops9, Copz1, Cox7b, Cpne3, Cpt1a, Cstb, Cul3, Cyb5a, Cyp1a2, Cyp2c22, Cyp3a18, Cyp51, Cyp7a1, Dazap1, Decr1, Degs1, Dgat2, Dio1, Dpys,
Dram2, Dsp, Echs1, Eef1b2, Egfr, Ei24, Eif2s1, Eif2s2, Eif3a, Enpp2, Erlin1, Fads1, Fads2, Farsb, Fasn, Fcna, Fetub, Fmc1, Fmo1, Fmo5, Furin, G0s2, Gamt, Gbe1, Gc,
Gck, Gclc, Gclm, Grpel1, Gsta2, Gtf2h5, Gys2, Hacl1, Hectd1, Herpud1, Hmgcr, Hprt1, Hsbp1, Hsd17b2, Hsd3b7, Hspe1, Iah1, Icam1, Ifrd1, Il6r, Immt, Itih3, Ivns1abp, Jade1, Kcnt1,
Kdelr2, Kgd4, Khk, Klf9, Klkb1, Lamtor2, Larp4b, LOC679725, Lrp1, Ltbp4, Mat1a, Mcee, Mcrip2, Mfsd2a, Mgst1, Mpc1, Mpnd, Mpp1, Mrpl30, Mrpl41, Mrpl53, Mrpl9, Mrps16, Msrb1, Mst1,
Mtch2, Mterf4, Mtss1, Naxd, Ndufb5, Ndufb8, Nedd4, Nit2, Nr1i2, Nrbp2, Nupr1, Pah, Pbld1, Pccb, Pdk2, Pfdn1, Pfdn5, Pfkfb1, Pgcka1, Pigr, Pitpnb, Plbd2, Plcg1, Plg, Plpp3,
Pmpca, Pold4, Polg2, Polr2i, Pop5, Ppa1, Ppcs, Ppp1r3c, Ppp2r5e, Psma4, Psmd4, Psme4, Psmg1, Pxmp4, Rack1, Rad23b, Ran, Ranbp9, Rarres2, Rbis, Rbp1, Rcl1, Rdh16, Reep6, Retreg1,
RGD1561181, Rida, Rmnd5a, Rnase4, Rnls, Rpl10, Rpl10a, Rpl12, Rpl23, Rpl32, Rps10, Rps15, Rps17, Rps19, Rps20, Rps3a, Rps6, Rtl8a, Sar1b, Sc5d, Sdhb, Selenof, Selenop, Sephs2, Serpina10,
Serpina11, Serpina3c, Serpina7, Serpind1, Serping1, Sert1, Slc10a1, Slc22a1, Slc22a18, Slc25a10, Slc25a33, Slc2a2, Slc37a4, Slc38a3, Slc38a4, Slc4a4, Slc66a2, Son, Sorbs1, Spcs3, Sptbn1, Stap2, Stmp1, Stt3b, Tars1,
Tbca, Tfrc, Timm10, Timm13, Timm8a1, Tm4sf4, Tmed7, Tmem126a, Tmem14c, Tmem218, Tmem223, Tmem256, Tmt1a, Tnfsf12, Tns1, Top1, Tor1a, Tp53i13, Trappc13, Tsku, Ubl3, Ubl4a, Ugp2, Uqcrh, Urah,
Usp2, Usp38, Vdac2, Vkorc1, Vps29, Washc3, Xylb, Ythdf3, Zfand6, Zfp354a, Zfp36l2

Down-regulated or lower (314):
Agxt2 Notch2 Etfb Cd74 C1s Psmc1 Tmed9 Ndfip1 Pklr Mrps12 Hmgcs1 Gckr Enpp3 Mvd Cpb2 Nlgn2 Psmc2 Id3 Grhpr Osgin1 Dnajc3 Apoe Mif Fabp1 Acaa2
Dcxr Glul Rxrg Zfp36l1 Psma1 Sdf2l1 Cib1 Psmd11 Apoa5 Adra2b Tmem205 Swi5 Perp Gstm1 Gsta3 Asic3 Slc25a25 Scn4a Nipsnap1 Btg2 Cth Rab38 Cyp2c6 Tst Insig2 Asgr1
Pgap6 Txnip Csad C3 Ghdc SULT1C1 Lypla2 C4bpa Pon1 Avpr1a Crot Bckdhb Rbm8a Mrps5 Mogs Cyp2f4 Papss1 LOC302085 Pdia4 Emc10 Cxcl12 Tacr1 Hnrnpm Pgrmc1 Capn15
Ldhal1 Psme2 Tmbim6 Sparc Hspa8 Pxmp2 C1qa Popdc2 Suclg1 Eci3 Shfl Helz2 Urod Cib2 Calm3 Cavin3 Fbxw5 Amacr Ndufs7 Slc22a7 Lipc Fzd5 Vtn Oas1k Cd14
Tmem50a Cd63 Pdia5 Hspa5 Xirp1 Gnmt C4bpb Ubqln1 Gjb1 Rrp7a Glod5 Bsg Acadl Hacd2 Cfi Ndufa5 Nedd8 Mgat3 Ugt2b15 Tat Dynlt3 Sars1 Cyp2a2 Dnase1l3 Psme1
Mag Aadat Lamp2 Sult2a1 Sigmar1 Kynu Lamp1 Cp Abhd2 Nubp1 Tln2 Tsc22d1 Dohh Katnbl1 Vps51 Gucy1b2 Arf5 Pnrc1 Fth1 Tspan12 Psmc4 Pecr S100b RGD1565157 Os9
Cyp2c11 Prdx1 Wfdc2 Pgk1 Shmt2 Rai14 Rpsa Psmb9 Fgb Rpl39 Acsl1 Pld2 Pttg1ip Upb1 Kcna2 F10 Fabp7 Ebpl Nipsnap3a Ybx3 Ier2 Ephx2 Adora3 Akr1a1 Prdx4
Vegfa Depp1 Stmn1 Abtb2 Hp Pon2 Ctsc Net1 Prph Isca2 Slpi Bzw1 Ldha Abcc2 Lcat Gldc Hnrnpk Adamts1 Gdf15 Oaf Pts Wbp1l Acta2 Sod2 Ap2m1
Serpini2 Stac3 Sft2d1 Serpina3m G6pc1 Grn Ppp4r3a C13h1orf115 Canx Myd88 Ebp Smim14 Mal2 Enpep RT1-Da Maob Pemt Cdipt Ppm1f Lhpp Iftap Tmed2 Cyp4f6 P4hb Txn1
Mmp2 Clta Srd5a1 Clpx Faap24 Mpst Clec4f Hspb3 Slc25a30 Sult1e1 Pabir1 Abcb11 Atp5f1c Dapk1 Dnpep Fbp1 LOC120102456 Cyp2e1 Hrg Erp29 Pdia3 Papss2 Psmb3 Gsr Fcgrt
Hsd17b10 Spon2 Rps5 Gstt3 Fam162a Rbm25l1 Exosc4 Nt5e Mxd4 Fbxo9 Tent2 Hsd17b6 Slc16a1 Phlda3 Psmd2 Pmvk Ssr3 Lage3 Ssr2 Tubb4b Cdc42 Apoc1 Tprg1l Acp2 Fh
Mgat1 UGT1A6 Akr7a3 Banf1 Kank1 Ephx1 Hhex Mtarc2 Pcbp1 LOC120101643 Uqcrc2 Tle5 Hmga2 Dusp2 Csrp1 C1qb Mbd3 Acat1 Tnf Phb2 Nme2 Ddc Azgp1 Ibsp Snrpb
Nfe2l2 Ces1c LOC498277 Map2k5 Nrep Arhgap8 Fkbp1a HSD3B Lhfpl3 Acsl4 Nr1h3 Cpn1 Nr1h4

Gene set: Sparfloxacin-29 mg/kg in Corn Oil-Rat-Liver-0.25d
